Organism: Homo sapiens
Source: Enrichr library LINCS L1000 Chem Pert
Set type: genes differentially expressed after treatment with a drug or compound
Resource: https://clue.io/

Up-regulated or higher (154):
ABCA5, ABCA6, ACSF2, ACTL7A, ADH5, ADSL, AGR2, AHR, AKR1B1, ANK1, AP1M2, AP2S1, APOE, ARG2, ARHGDIA, ARL4A, ARPC2, ASB4, ASCL2, ASCL3, ATF1, ATG9A, ATP2B1, ATP6V0B, AURKA,
AZGP1P1, BLTP1, CA3, CALU, CAMK2G, CAPN6, CAPZA2, CARMIL1, CASC3, CASP1, CAV1, CAV2, CCDC106, CCDC177, CCDC40, CCHCR1, CCL18, CCL20, CCNF, CCR9, CD84, CDC5L, CDH6, CDH8, CENPS,
CEP135, CEP83, CFLAR, CIB2, CLCNKB, CLEC4M, CNOT4, CREB3L1, CRLF3, CYP1A2, DAG1, DDB2, DDIT4, DDX31, DGCR6L, DLEC1, DTX2, EGR1, EIF2B3, ELAVL2, ENC1, ERAP1, FAH, FAM163A, FAM90A1,
FBLN1, FDX1, FERMT2, FHL1, FOXC2, FOXL1, FOXN3, GAA, GATA1, GDF10, GLE1, GNL3L, GSAP, GUF1, GYS1, HADHA, HEBP1, HLF, HLTF, HNRNPH3, HRC, HTR3A, HTR5A, IFNW1, IFT122,
IL21R, IL9R, IMP4, INTS9, ITGB3, ITGB3BP, ITIH4, JMJD7, KBTBD2, KCNK5, KCNN4, LAMA3, LMAN2L, LMBR1L, LOC440434, LOXL1, MAP7D1, MAPRE3, MPC2, MYO1F, NBPF10, NOX4, NOX5, NPAS1, NR1H2,
NR2F6, NSUN5, NSUN5P1, NUP214, OCEL1, OGT, OR2B2, P4HTM, PCCB, PICALM, PIP, PIP4K2A, PNMA2, POLB, PPP2R5D, PRX, RAB11B, RAC2, RPS6KA1, SNTB2, STAT3, STK39, STOML2, STXBP1, TFEB,
TMEM59L, UBE2C, UBQLN2, WASHC3

Down-regulated or lower (63):
- IGFALS (insulin like growth factor binding protein acid labile subunit)
- HROB (homologous recombination factor with OB-fold)
- RPN1 (ribophorin I)
- TNPO2 (transportin 2)
- ELOC (elongin C)
- PYCR1 (pyrroline-5-carboxylate reductase 1)
- CHML (CHM like Rab escort protein)
- BEND5 (BEN domain containing 5)
- BLOC1S1 (biogenesis of lysosomal organelles complex 1 subunit 1)
- CD6 (CD6 molecule)
- GMIP (GEM interacting protein)
- THAP11 (THAP domain containing 11)
- FOXG1 (forkhead box G1)
- CDH2 (cadherin 2)
- STAMBP (STAM binding protein)
- CCNC (cyclin C)
- ARHGAP22 (Rho GTPase activating protein 22)
- DENR (density regulated re-initiation and release factor)
- ASB1 (ankyrin repeat and SOCS box containing 1)
- ODR4 (odr-4 GPCR localization factor homolog)
- ADCY2 (adenylate cyclase 2)
- MYL9 (myosin light chain 9)
- NOTCH1 (notch receptor 1)
- P4HA2 (prolyl 4-hydroxylase subunit alpha 2)
- ACSL5 (acyl-CoA synthetase long chain family member 5)
- PPFIBP2 (PPFIB scaffold protein 2)
- PIGF (phosphatidylinositol glycan anchor biosynthesis class F)
- CDH18 (cadherin 18)
- GAD2 (glutamate decarboxylase 2)
- LAPTM5 (lysosomal protein transmembrane 5)
- EIF5A (eukaryotic translation initiation factor 5A)
- DAXX (death domain associated protein)
- CHEK1 (checkpoint kinase 1)
- DIAPH1 (diaphanous related formin 1)
- GNAS (GNAS complex locus)
- BTN3A1 (butyrophilin subfamily 3 member A1)
- CRB1 (crumbs cell polarity complex component 1)
- TALDO1 (transaldolase 1)
- GORASP2 (golgi reassembly stacking protein 2)
- TANC2 (tetratricopeptide repeat, ankyrin repeat and coiled-coil containing 2)
- ATP6V1D (ATPase H+ transporting V1 subunit D)
- CD84 (CD84 molecule)
- CGREF1 (cell growth regulator with EF-hand domain 1)
- LHCGR (luteinizing hormone/choriogonadotropin receptor)
- ANXA2P2 (annexin A2 pseudogene 2)
- CTDP1 (CTD phosphatase 1)
- COCH (cochlin)
- CD7 (CD7 molecule)
- ARHGEF40 (Rho guanine nucleotide exchange factor 40)
- ARMH3 (armadillo like helical domain containing 3)
- OXCT1 (3-oxoacid CoA-transferase 1)
- B4GALT3 (beta-1,4-galactosyltransferase 3)
- TIMM17B (translocase of inner mitochondrial membrane 17B)
- CD47 (CD47 molecule)
- POU3F2 (POU class 3 homeobox 2)
- GABRR2 (gamma-aminobutyric acid type A receptor subunit rho2)
- XBP1 (X-box binding protein 1)
- XK (X-linked Kx blood group antigen, Kell and VPS13A binding protein)
- SMNDC1 (survival motor neuron domain containing 1)
- RECK (reversion inducing cysteine rich protein with kazal motifs)
- ZNF862 (zinc finger protein 862)
- CEP85 (centrosomal protein 85)
- PPP1CC (protein phosphatase 1 catalytic subunit gamma)

Gene list: CPC004 HA1E 24H-chlorambucil-10.0
